Set: MFAP4
Species: Homo sapiens
Database: Harmonizome dataset CM4AI KOLF21J CRISPRi Gene Perturbation Atlas
Description: microfibrillar-associated protein 4. This gene encodes a protein with similarity to a bovine microfibril-associated protein. The protein has binding specificities for both collagen and carbohydrate. It is thought to be an extracellular matrix protein which is involved in cell adhesion or intercellular interactions. The gene is located within the Smith-Magenis syndrome region. Two transcript variants encoding different isoforms have been found for this gene. [provided by RefSeq, Nov 2010] (NCBI Entrez Gene Database, 4239)
Set type: gene perturbation
Association: gene-gene perturbation associations by differential expression of gene A following perturbation of gene B
Measurement: gene expression by RNA-seq

Increased expression (299):
INHBC, MANSC4, XCL1, NFAM1, RPL13A, TLX2, SSTR3, ALPK2, CA1, RFPL3, SFTPD, GSG1, GUCY2F, CACNG1, BMP8B, LRRC52, SH2D7, LURAP1L, DNAJC5G, SLC5A9, ZNF492, SCG2, SCN2B, SPINK1, TNFRSF6B,
MAGEA4, HES3, PDLIM4, OSGIN1, UNC13C, GLRA3, KCNIP2, LDHC, LOC105378220, HES2, EBI3, SPDEF, ALDH1A1, ZC3H11B, ICAM2, LOXL4, NLRP6, MYOZ2, OR51I2, TNMD, OVCH2, SDK1, SPHK1, ZNF324, ACVRL1,
TRIM42, DPPA3, CCDC38, LGI1, NUDT18, SPINK13, SLC37A2, ATOH1, TRPC5OS, PRDM16, CAPS, IL37, STKLD1, GOLGA6L24, LOC112694756, PHF24, IRAG2, GOLGA6L7, GNGT2, ALX4, ASB5, BDKRB2, SRPK3, CATSPERH, DYNAP,
ASIC4, COX8C, LORICRIN, MATCAP2, TBXT, OR56B2, CIMIP7, PRRT1B, SMIM45, MUCL3, CFAP299, UBE2L5, ITPRID1, CATSPERZ, ERFE, VXN, CFAP100, CABCOCO1, GPR83, PNPLA1, OLAH, CD48, MAL, THPO, CYP2F1,
CRLF2, C5orf58, OR1F1, SYCP1, KLHL32, MS4A6E, SRL, HRH4, CATSPER4, SLC22A25, TMEM236, HAL, TAS1R1, DDTL, STARD6, MPPED1, SPAG4, ALG10B, UTS2, TSPO2, CCR3, NPFF, ZAN, PDE1A, UPK3B,
TRAF3IP3, AKR1B15, GOLGA6B, AKNAD1, SLC6A13, POU2AF1, RANBP3L, EMP1, FAM209A, CAGE1, DRD2, PCDHGA3, PCDH12, P2RX2, P2RX3, GCOM1, S100Z, GAGE10, FBXO40, CLIC5, IGFBP1, ZNF703, SLC13A5, SLC14A1, KCNA6,
EXTL1, CDC20B, CERKL, POF1B, RETNLB, C20orf144, TEX12, SPATA9, CDH22, MMAA, FAIM2, NAT2, GPR149, PCDHAC1, MEIS1, DDI1, HLA-DMB, LAMB4, SMPD1, GOLGA8T, GALNTL5, SLC38A3, UBXN10, SVOP, TBX1,
OXGR1, CFAP61, ITGB3, CRYBA4, TH, TPPP3, MYH7B, NT5DC4, SDS, OTOP2, DAW1, ITGAD, TMEM132D, ADGRF5, PRAM1, MAPK11, ZBED6, POU5F2, IFITM10, IL12B, TCF21, GNG8, SLC8A3, AMDHD1, DEFB134,
CLCNKA, XCR1, ANXA8, GCM1, NELL1, ABCA10, EPN3, CACNA2D4, CHRFAM7A, FCAR, IL17REL, DCAF12L2, PTPN7, HGFAC, LRRC36, ERMN, BAIAP3, PAG1, SAR1A, GABRG1, COL11A2, GABRD, PLA2G4E, AK2, SLC35A2,
PPIB, TSPAN15, RHCE, CLN3, MPZ, ATP2B2, ARAP2, PTGES3L, DEDD2, TGIF1, RAB17, C11orf24, JSRP1, NFIC, PIGF, UNC5CL, IRX3, SLC41A3, ATP13A4, RBAK, GPS2, PPIG, CKMT2, ZNF417, PEX11B,
PLCB1, CDCA8, TC2N, DUSP19, ASTE1, IFFO2, CAMK1G, MYL6B, IFT56, C9orf78, MISFA, MBOAT7, HUS1, RAB27A, MBD4, KCNV2, BCAT2, RBSN, GNGT1, FBXO8, RHOH, DGKQ, AP4S1, PDE4D, FASTKD4,
VSTM5, CACNB1, ERBB2, FAM120B, SOS1, SLC25A6, ABI2, TBXAS1, GATC, TUBE1, STC1, EED, KLHL29, SPDYE3, STOML2, DDX21, GABARAPL1, ICMT, METTL2A, TEAD3, TMBIM4, KIF1C, CHD3, FGFRL1

Decreased expression (138):
- ACP4 (acid phosphatase 4)
- ANO7 (anoctamin 7)
- ADK (adenosine kinase)
- NDNF (neuron derived neurotrophic factor)
- TINCR (TINCR ubiquitin domain containing)
- FAM110D (family with sequence similarity 110 member D)
- SGCB (sarcoglycan beta)
- SLFN5 (schlafen family member 5)
- ASIP (agouti signaling protein)
- CATSPERQ (catsper channel auxiliary subunit theta)
- WBP11 (WW domain binding protein 11)
- SEMA3A (semaphorin 3A)
- WARS1 (tryptophanyl-tRNA synthetase 1)
- GDF5 (growth differentiation factor 5)
- KLHL17 (kelch like family member 17)
- SLC7A14 (solute carrier family 7 member 14)
- EMCN (endomucin)
- RNASE1 (ribonuclease A family member 1, pancreatic)
- BBS12 (Bardet-Biedl syndrome 12)
- KRTAP13-4 (keratin associated protein 13-4)
- C1QTNF12 (C1q and TNF related 12)
- PTGR3 (prostaglandin reductase 3)
- SLC30A10 (solute carrier family 30 member 10)
- TMIGD3 (transmembrane and immunoglobulin domain containing 3)
- KRTAP5-11 (keratin associated protein 5-11)
- NT5E (5'-nucleotidase ecto)
- ADGRG1 (adhesion G protein-coupled receptor G1)
- HCN1 (hyperpolarization activated cyclic nucleotide gated potassium channel 1)
- LBHD1 (LBH domain containing 1)
- TMPRSS11E (transmembrane serine protease 11E)
- SLC5A8 (solute carrier family 5 member 8)
- GSTM2 (glutathione S-transferase mu 2)
- ABO (ABO, alpha 1-3-N-acetylgalactosaminyltransferase and alpha 1-3-galactosyltransferase)
- C2orf80 (chromosome 2 open reading frame 80)
- GNRH1 (gonadotropin releasing hormone 1)
- FRS3 (fibroblast growth factor receptor substrate 3)
- PCSK4 (proprotein convertase subtilisin/kexin type 4)
- CBX8 (chromobox 8)
- EFCAB9 (EF-hand calcium binding domain 9)
- TSNAXIP1 (translin associated factor X interacting protein 1)
- CCDC178 (coiled-coil domain containing 178)
- SV2C (synaptic vesicle glycoprotein 2C)
- ERICH6B (glutamate rich 6B)
- GRK7 (G protein-coupled receptor kinase 7)
- BRME1 (break repair meiotic recombinase recruitment factor 1)
- GPR139 (G protein-coupled receptor 139)
- ASPHD2 (aspartate beta-hydroxylase domain containing 2)
- GJC1 (gap junction protein gamma 1)
- GNA14 (G protein subunit alpha 14)
- MANEAL (mannosidase endo-alpha like)
- BMP1 (bone morphogenetic protein 1)
- PELI3 (pellino E3 ubiquitin protein ligase family member 3)
- CDKN2D (cyclin dependent kinase inhibitor 2D)
- AP4B1 (adaptor related protein complex 4 subunit beta 1)
- GPC6 (glypican 6)
- PPP4R3A (protein phosphatase 4 regulatory subunit 3A)
- BTN3A3 (butyrophilin subfamily 3 member A3)
- ST8SIA1 (ST8 alpha-N-acetyl-neuraminide alpha-2,8-sialyltransferase 1)
- TFPI2 (tissue factor pathway inhibitor 2)
- FANCI (FA complementation group I)
- DACT1 (dishevelled binding antagonist of beta catenin 1)
- SGMS1 (sphingomyelin synthase 1)
- CDK14 (cyclin dependent kinase 14)
- UBR2 (ubiquitin protein ligase E3 component n-recognin 2)
- ZC3H15 (zinc finger CCCH-type containing 15)
- ARMCX3 (armadillo repeat containing X-linked 3)
- MST1R (macrophage stimulating 1 receptor)
- NUP43 (nucleoporin 43)
- MAN2C1 (mannosidase alpha class 2C member 1)
- PITPNM2 (phosphatidylinositol transfer protein membrane associated 2)
- ZNF205 (zinc finger protein 205)
- TBL2 (transducin beta like 2)
- TSPAN12 (tetraspanin 12)
- OTUD7A (OTU deubiquitinase 7A)
- NFKBID (NFKB inhibitor delta)
- CHERP (calcium homeostasis endoplasmic reticulum protein)
- URGCP (upregulator of cell proliferation)
- TNKS2 (tankyrase 2)
- PEF1 (penta-EF-hand domain containing 1)
- SUCLG2 (succinate-CoA ligase GDP-forming subunit beta)
- DDX55 (DEAD-box helicase 55)
- LYPD1 (LY6/PLAUR domain containing 1)
- BCDIN3D (BCDIN3 domain containing RNA methyltransferase)
- TCEAL1 (transcription elongation factor A like 1)
- DGKG (diacylglycerol kinase gamma)
- ACKR4 (atypical chemokine receptor 4)
- RPRD1A (regulation of nuclear pre-mRNA domain containing 1A)
- SRSF2 (serine and arginine rich splicing factor 2)
- MAGOH (mago homolog, exon junction complex subunit)
- UBE2K (ubiquitin conjugating enzyme E2 K)
- TIGD7 (tigger transposable element derived 7)
- STOX2 (storkhead box 2)
- BHMT (betaine--homocysteine S-methyltransferase)
- FLAD1 (flavin adenine dinucleotide synthetase 1)
- MYB (MYB proto-oncogene, transcription factor)
- HDAC11 (histone deacetylase 11)
- HAX1 (HCLS1 associated protein X-1)
- TRPV4 (transient receptor potential cation channel subfamily V member 4)
- ZNF311 (zinc finger protein 311)
- PNMA2 (PNMA family member 2)
- RUSC2 (RUN and SH3 domain containing 2)
- ERCC3 (ERCC excision repair 3, TFIIH core complex helicase subunit)
- DNAJC13 (DnaJ heat shock protein family (Hsp40) member C13)
- ZNF91 (zinc finger protein 91)
- DYNLT5 (dynein light chain Tctex-type family member 5)
- MVB12B (multivesicular body subunit 12B)
- RRAGB (Ras related GTP binding B)
- PDE7A (phosphodiesterase 7A)
- DMC1 (DNA meiotic recombinase 1)
- NOMO3 (NODAL modulator 3)
- CYBA (cytochrome b-245 alpha chain)
- FRA10AC1 (FRA10A associated CGG repeat 1)
- VAPB (VAMP associated protein B and C)
- PLD5 (phospholipase D family member 5)
- NECAP2 (NECAP endocytosis associated 2)
- CLDN19 (claudin 19)
- MCM6 (minichromosome maintenance complex component 6)
- HNRNPUL2 (heterogeneous nuclear ribonucleoprotein U like 2)
- KLHL15 (kelch like family member 15)
- RHEBL1 (RHEB like 1)
- SPDYE16 (speedy/RINGO cell cycle regulator family member E16)
- ATG2B (autophagy related 2B)
- NSL1 (NSL1 component of MIS12 kinetochore complex)
- RANBP1 (RAN binding protein 1)
- SELENOK (selenoprotein K)
- ALDH1B1 (aldehyde dehydrogenase 1 family member B1)
- RCN3 (reticulocalbin 3)
- BLOC1S4 (biogenesis of lysosomal organelles complex 1 subunit 4)
- DNAJC2 (DnaJ heat shock protein family (Hsp40) member C2)
- ASXL2 (ASXL transcriptional regulator 2)
- ZNF202 (zinc finger protein 202)
- MED31 (mediator complex subunit 31)
- SNRPB (small nuclear ribonucleoprotein polypeptides B and B1)
- BBLN (bublin coiled coil protein)
- TMEM214 (transmembrane protein 214)
- SPOCK1 (SPARC (osteonectin), cwcv and kazal like domains proteoglycan 1)
- ATP5IF1 (ATP synthase inhibitory factor subunit 1)
- SUPT16H (SPT16 homolog, facilitates chromatin remodeling subunit)
